CDC42BPB
Homo sapiens, CM4AI KOLF21J CRISPRi Gene Perturbation Atlas, Harmonizome

Up-regulated genes (210):
ZNF326 IL16 KLK5 ROPN1L MCHR1 P2RX2 PTGER1 TBX3 PSG8 AANAT ESM1 APOL1 DZANK1 ZNF550 KCNE1 SPATA4 VPS51 GC PLCZ1 OCM MROH5 BMX HSPB7 JUN ADAM29
CYP2C19 ACSM1 PEMT FGL1 SFTPD CHRNA6 IQCF1 PKDREJ BORCS6 GPR151 VAV1 PAX6 CERKL HSPA4L C2orf66 GLE1 SLC22A1 SMPDL3A FNDC9 APOH PPM1L MRAP CCL26 SLC9A7 ARHGDIB
PRG2 NIFK PRSS37 LVRN NKX6-1 ANKRD2 CYP26B1 ZFP37 CIMAP1D ZNF257 MEFV SEMA3A EHF S1PR3 RAD51AP2 CLPS LAMP5 SYT5 OR52P1 OVCH1 DUSP8 PRR18 NXNL1 PRDM12 LYL1
RBM15 FBL PCSK5 STING1 VMA22 FAM209B MIP TIMM22 ADA2 SPHK1 KRTCAP2 CFAP20DC GPR35 UTS2 GABRA4 MNX1 RAX IL12RB1 FBXO47 NXPH3 LCNL1 DLEC1 ESPNL RBP4 MAP6
PAX2 GRAPL IL2RB IRF4 KCNT1 SETD4 KRTAP5-5 SCN10A DRC5 RNASE3 GDNF DRAXIN ACAP3 GSTT4 ACER1 ASB11 ADGRG1 SLC49A4 ZNF100 SSC5D FITM1 MYLK2 ACTL10 ZFP92 TSPAN1
AGTR1 ZBTB16 AVPR1A SCML4 NOTUM TCP11 TAS2R13 CMTM5 GAB4 AKAP10 ZNF541 TRIM37 ACTR3C LIPH SPDYE4 SMIM45 KIAA1549L DCSTAMP GPR75 CPLX1 TRAF3IP3 PNOC PDZRN4 CBLC ABCA4
ARID2 COL17A1 PROP1 TBC1D3L E2F4 UCN3 LDHAL6B OR2A1 HAUS6 EPM2AIP1 SH3TC1 POU4F3 MMP13 SMIM13 HSF4 RHOG TACR1 IFI35 CRHBP CD52 PCDHA7 LY6L RFPL1 EPX MOGAT2
PLA1A LOC124902436 CRACDL CIB3 OR5H2 SLC6A20 ODAD1 LMTK2 VMO1 SPATS1 KHDRBS2 TRIM13 SMPD1 CALB1 C1orf87 POSTN VPS13B RFX6 PLIN1 ETFDH SLC36A3 DRD2 FBXO39 P2RY8 FAM9B
DUOXA1 DMAC1 CPB2 DPP10 CLCN2 CCDC125 SUPT20HL1 SLC26A9 SLC4A1 CDC42SE2
